MAST3
Homo sapiens, Harmonizome dataset LINCS L1000 CMAP CRISPR Knockout Consensus Signatures

microtubule associated serine/threonine kinase 3.  (NCBI Entrez Gene Database, 23031)

Link: https://ncbi.nlm.nih.gov/gene/23031
Set type: gene perturbation
Association: gene-gene associations by differential expression of gene A following perturbation of gene B
Measurement: gene expression by L1000 assay

Increased expression (249):
CHKB, OLFM4, NUSAP1, FGFR3, TMT1A, LCN2, ANXA6, SUB1, NPTX2, POLE2, PRPF4, CPVL, SLC6A8, SERPINE2, CLC, SIRT3, CCNE2, COG2, NQO2, ITGAE, AKR7A3, AGR2, LTF, VCAM1, NPR3,
LGALS1, CPA3, HPRT1, AKR7A2, XIC, COL5A2, GNA11, GSTM3, FST, CCNB1, MICAL2, PTTG1, ID4, ACTN1, ECI2, LYZ, S100P, LGALS2, EMP3, TMEM106C, COL11A1, FAM120A, ZW10, SORL1, ITM2C,
TOB1, DCUN1D4, TST, DCXR, DLGAP5, CAMP, SERPINA1, DBF4, RXRA, PDLIM3, HMMR, RPA3, CPE, PSRC1, TPSAB1, VDAC1, DEFA4, PON2, ZBTB18, SLC25A13, CD320, NEK2, PI3, SKIC8, COL5A1,
MYBL1, GLO1, RNASEH2A, NBL1, HTRA1, NRGN, RAB32, NINJ2, JCHAIN, SERPINI1, AURKA, RBBP8, SORD, GJA1, PRIM1, RHOB, CDC20, MDFIC, TFDP1, CHST15, BPI, H1-10, FAM162A, SLC2A4RG, NACC2,
COL10A1, ABHD10, KLF5, IGFBP5, IL7R, SMC1A, TRIB2, RNF130, OIP5, LMNB1, CDCA4, GPM6B, ARL6IP1, FBP1, GAS2L1, SHTN1, SLC25A15, MYL1, ENC1, MAST3, DACT1, ACOX2, H2AZ2, S100A8, PIP5K1B,
DHCR7, ARPC1A, CDKN3, PPT1, CDC14B, CXCL9, ARNT2, GTPBP8, PLPBP, PRDX2, BIRC5, LGALS13, MARCKSL1, FCN1, CA2, ASRGL1, STEAP1, GNAQ, ADAM28, SCD, THY1, CASP1, RRM2, AASDHPPT, ALDH7A1,
COMP, NXN, GUCY1A1, CLCA1, ACAT2, CDCA3, PCSK1N, AMIGO2, SRGN, TMEM38B, PTP4A2, MAT2B, RFNG, BIN2, TIMM17B, PIMREG, CALD1, CDKN1B, FECH, MAP7, LEF1, CEACAM8, METRN, CEACAM6, IARS2,
SPAG5, KIF4A, IMPA2, DDAH1, MYCL, SETD6, ASH2L, GOLM1, HADHA, LSM6, GLRX5, PBX1, DDHD2, CIRBP, TEAD4, SOX9, PAK1, CBR3, FOXM1, SREBF1, CHST2, CCNA2, PTK2, KLRB1, WFDC1,
UBE3C, RETN, CTSK, LRRC15, BGN, KIF20A, ALAD, THAP12, NCAPG2, CENPU, RANBP1, HMGB1, ALG8, CDC7, TRMT5, FCER1G, EIF5A, SEH1L, FBXO21, SFRP4, SULF1, GLUD1, CPSF1, ANP32E, FOXF1,
AK4, LGR4, PRMT7, PKP2, LMNB2, SLC35F2, SPINK4, MMP12, GALNT10, SSX2IP, EIF4G1, PTPN3, CYBB, GZMB, GUK1, RPS6KA5, GMPR, SORT1, CHI3L1, ADD3, ISYNA1, ASF1B, SLC22A4, UTP14A

Decreased expression (250):
HSPA1A, SERPINB2, GPNMB, PCNA, EIF1AY, IFI27, KRT15, RPS4Y1, CHAC1, TRIM22, KDM5D, LGALS3BP, CRYAB, OXTR, ADH1B, DDX3Y, TFPI2, RFTN1, ACSL1, LSM5, STX4, AKR1C2, MVP, RELN, PPP1R15A,
KRT14, FGG, MX1, ELF1, P4HA2, TSPYL5, STC1, PPL, TENT5A, TACSTD2, STMN2, VGLL4, TNFRSF10B, ADGRL2, FABP4, IGFBP6, DNAJB1, FOXO1, LAMP3, SWAP70, HSPB1, EGR2, NRN1, FGB, CXCL8,
MBNL2, AKAP12, ADAMTS1, SLC43A3, DST, MAB21L1, AHNAK2, MX2, CXADR, AIM2, AQP3, USP9Y, TP63, CDKN1A, AKR1B1, PELI1, GADD45A, GRN, CYP4B1, BTF3P11, EREG, GNG11, C14orf132, ATF3, BMP2,
CHGB, CYB5R2, DRAM1, PERP, FGFR1, IGF2BP3, EFNA1, DEFB1, LY96, PLPPR4, CALCA, COMT, ECM1, RPS27L, IER5, DCHS1, ZMAT3, SASH1, EGR1, GRK5, HEATR1, ST14, TGFBR3, CCN3, GABRP,
HSPH1, CMAHP, RELB, FGA, LY6D, CNTN1, TPPP3, OLFML2A, KLF4, ISG20, RET, SLC19A2, CXCL14, TIPARP, SERPINA3, AKAP8, SLC18A1, EMP1, ACKR1, DNAJB2, FGL1, UBE2L6, ADAM10, HMOX1, DUSP2,
JMJD1C, SP100, MEG3, DSC2, LYVE1, GPX3, WFDC2, MMP19, HSPB8, HSPA6, DKK2, APOD, PTPRE, SLC75A1, ACKR3, FOSL2, CSTA, MYC, ZBTB16, TAC1, RABAC1, MME, ABCA1, ELF5, CLEC3B,
CD55, L1CAM, MFAP5, FOSB, LAMA2, PSMB8, CLIC5, BAG3, STAT6, GRWD1, C1S, ABCA8, RASGRP3, CYB5A, BACH2, PKP1, TNFRSF21, IL1R2, CLEC2B, PTHLH, SEMA5A, SOX10, PAPPA, AKR1C1, MIA,
TCL1A, DCLK1, TSPAN8, ADAMTS5, SRPX, PODXL, SCGB1A1, ZCCHC2, GSN, TUFT1, MAP3K7CL, NEU1, STC2, ME1, BPIFA1, KLHL24, SIK1, INA, AZGP1, KRT7, RGCC, PCSK5, TNNC1, THBD, ARID4A,
JMJD6, IFIT3, TSC22D2, ADCY7, DNMBP, LGMN, ADAM17, CALML3, PLD3, HLA-B, DUOX1, KHDRBS3, SCEL, TYRP1, PSG5, RBPJ, NES, KLF6, FMOD, ITGA3, SLC38A1, SFRP1, MGLL, SERPINB3, EHHADH,
IL6, PRG4, PMAIP1, COCH, CYP1B1, IRS2, THSD7A, EPB41L3, TNXB, NKX2-1, DCX, POLDIP2, HLA-F, KANK1, CD81, ALDH1A1, RBMS1, ZEB2, PDE4DIP, CPEB1, KRT13, MCM2, LBH, BECN1, KLK5
